Set: icSARS CoV_3Hour_23365422_GSE33267
Species: Homo sapiens
Database: Harmonizome dataset GEO Signatures of Differentially Expressed Genes for Viral Infections
Study: GSE33267
Link: http://www.ncbi.nlm.nih.gov/geo/query/acc.cgi?acc=GSE33267
Set type: virus perturbation
Association: gene-virus associations by differential expression of gene following viral infection
Measurement: gene expression by microarray

Increased expression (300):
TPST1, LDHC, TMOD3, RFX6, PRRC2A, DAPK1, GAB3, GTF2F2, CCDC59, ALDH1L2, GGCX, HAPLN3, NFKBIA, CCDC182, TNNI2, NAAA, PELP1, CTBP1, NOL10, GTPBP2, LTBP2, NEURL2, ZNF681, IPO13, RACK1,
SLC22A15, MYL9, CELSR1, AGBL3, CECR3, SRSF10, HHLA2, RBL1, TGFB3, NEMF, OTX1, ZNF484, AOAH, PPHLN1, KIFC1, DDX19A, GTF3C6, ANAPC10, CLK2, SNX25, MRPL12, DCN, UFL1, PTGES, C11orf52,
ARHGAP24, NFIC, IPO11, LOC100507053, SLC15A5, HLA-DRA, USP15, ABHD14B, ATP5PO, AKR7A2, NSD3, MUC19, POU2AF2, ZNF584, ITGB1BP2, CNIH2, LCORL, ALDH1B1, SLFN13, PUS1, MED13L, USP8, ZNF597, SFXN5, DPF3,
STK32A, H4C2, RBMX2, ZNF365, RAB12, AMACR, KRT80, ANK2, DNAJC5, ZNF721, POU2F2, ALX4, PSTK, UQCR11, IGSF23, OR4C16, TMEM35A, PKD1L3, CARD10, LMLN, IKBIP, INHBA, POLH, NONO, MRPL41,
TMEM204, SH3GLB2, ZNF180, JRK, ESM1, APH1A, HERPUD1, TOMM34, HOXA7, SERPINC1, MATN3, LOC389705, PDCD10, ZNF428, UBASH3A, NADK, HMG20A, PART1, OTOR, SOX13, MCMBP, BUD13, REEP5, BTBD9, ACTC1,
FANCG, NT5C, CPEB4, MACC1, CASKIN1, FGF12, PTPN7, KIN, RARA, ZNF223, FYB1, GPR143, ZNF668, SLC52A3, PAM, SBNO1, LOC284837, C1QTNF4, GET1, NKX2-1, MYH15, ALLC, MYO9A, HLTF, MAF,
PPIP5K2, APBB1, CCS, CYP26B1, CAMK1, DCLK1, GIPC2, TMEM37, CST7, ZNF408, ABRACL, ADGRF4, FAM110B, RUNDC1, NIPSNAP2, MT1H, ATG12, MATN1-AS1, FTL, ZNF750, DHRS9, YKT6, ZNF276, RWDD2A, PTHLH,
PARP11, COL4A3, CHN1, PRKD1, SRRM4, MCCC2, BANP, RNF6, DNAJB8, SNW1, ATG2B, MYO1D, ATP1A3, EIF3CL, STXBP1, ZFX, TBC1D8B, CDC37L1, RTP4, OR10A4, PLPP5, TBL1X, POLR2G, CTTNBP2, SOS2,
SLC25A38, ARID4A, PCDHA4, GOLGA3, PTCD3, ABI3BP, KCNH3, MYH2, SLC28A3, ATP6V0A4, CIMAP1A, CBLL2, RHCG, RFX3, MARCKSL1, RPA1, MKRN3, CD300LF, ATRN, ZNF81, TLR2, SLCO5A1, PALD1, CYP4F11, FOXD3,
SERPINF1, RANBP2, CHRNA9, PISD, SMA4, PRKAG3, SMYD5, GSTM2P1, CHST10, DAXX, SSR4P1, NEK2, TMEM106B, PPP1R35, INTS6, SPRTN, SLITRK3, MMP21, KCNA10, ASPM, CDH26, LGI3, PHLDB1, TAMM41, GPX4,
OXT, XRCC3, CPSF1, CCAR1, ISM1, TAF1, ERN2, PARG, FGL1, ZMAT4, GRHL2, PLD6, PELO, ANKRA2, HOXA13, RTN4RL1, SYT6, CCDC90B, CSF2RB, ADAM20, ELAVL1, SOX8, IFIT1, LSM3, OCIAD1,
HEXA, NSD2, SLC1A2, S100B, SEPTIN2, ZNF382, SEPTIN7, ATP5MC1, KRABD3, ITM2B, PCF11, DNER, NECTIN3, INSIG2, TENT5A, NAP1L5, CTNNBL1, H3-4, UCK1, CCDC198, C1QTNF9B, C8orf76, SLC12A3, MTCL2, CYB5R1

Decreased expression (300):
KRT16P3, TMEM154, PKHD1L1, HNRNPA1L2, BMX, NKTR, NR4A1, ABCD2, HEMGN, MEDAG, TCL1A, RIPOR3, PROSER1, CDKN1A, PRKRIP1, CPNE4, CRYL1, OR51M1, ZNF548, ABTB1, SLC2A10, RDH16, SKP1, FBXO43, ITPKB,
EPS8L1, MB21D2, C16orf82, AFAP1L2, FMOD, CA7, NIBAN2, HYLS1, ANKRD23, NARF, ETFB, EIF4G2, CEP15, OPRM1, CD163, MTHFD2, ACP1, KIF5A, JUP, ACTR1A, HOXC4, SAT2, ENOPH1, TMED9, MPV17,
TXNL4B, ERH, TFAM, SLC51A, JMJD4, TM4SF19, LY9, KCTD20, GRAP, S100A6, TBX10, NRM, EMB, OR2A9P, OGDHL, GLIPR1L1, SNORD20, SLC7A10, LXN, NAP1L3, KLK7, FAR1, ZDHHC23, MAGEB2, KRT75,
CHERP, ACTA1, FMC1, CACNA1G, LCTL, MIR1-1HG, RRN3P1, THAP4, DENND1B, UQCRC2, PRR11, MEST, ZNF251, APBA2, KRTAP3-3, TPD52L2, SLC35G2, CLSTN3, ATAD3A, MT2A, EFNB1, CDY2A, C19orf44, YBX2, SOCS7,
HSD11B1, MRPS17, HGSNAT, PDZRN4, STBD1, FCRL3, ACAD8, CD84, SLC45A4, CMTM3, SYT9, MS4A5, AIPL1, CCDC80, CYP2R1, KLF7, RAB2A, PDE6C, IFNA8, OPTN, PTGS1, HECTD3, ITGAM, CD37, NUP210P1,
RAD21, VDR, TAFA3, POLN, MYO5B, CHST3, APBA1, LOC286272, SDHAP2, OR4S2, CD6, LOC100131756, C10orf88, GALNS, ZYG11A, NOP56, PURG, FIP1L1, C1orf56, BOLL, ALG5, TMEM160, EFNA2, FRMD1, FCAMR,
ZNF101, LECT2, EEF1A2, AP3M2, SPP2, NCOA6, RPS3A, MPZL3, LAMTOR2, PNO1, BLTP1, LRRC18, SMPD1, PGA3, NEK7, HERC6, CAMTA2, GATA4, ANKRD12, TIMM10, CHMP7, CASP8AP2, SPATA4, TRNAU1AP, TBC1D22A,
CCDC66, RCN1, EGFL6, MKS1, HTR3A, SPATA16, MMP13, MOS, BRD4, LYPD6B, MAST1, DNAH5, CATX-1, NLRP12, WHAMMP3, AKAP13, C1orf50, BACH2, PRPF31, LARP1B, VBP1, IFFO1, RBCK1, ELK1, PCDHB14,
STMN3, OTOP2, MAMSTR, PANK3, SDCBP2, NLGN4Y, AAMP, RAB20, MYO7A, INGX, PCDHGA7, GIMAP1, NDRG4, MARS1, MMP24, HIC2, MAPKAPK5, DCTN1-AS1, MBD2, HESX1, SLC22A6, GOLPH3, LOC100505549, PRKAG2, DTYMK,
EEIG2, MOSMO, DOK7, SLC6A3, ZCWPW1, KYAT1, PCDHB7, IFNA16, NOTO, HPCAL4, CLUL1, GRM5, CLTB, TSKU, URGCP, VPS13B, PAGE4, FAM181B, RAB9B, ARMS2, SLC34A3, DDX52, HAS1, DCBLD2, PLPPR4,
PLEKHB1, NOTCH3, PDXDC1, SYNJ2, CLDN2, TTTY9A, TUB, OR52L1, ANKHD1-EIF4EBP3, PSMA3, GPHRB, GRIK4, ATP2B2, FHIP2A, TUBGCP6, PSAP, PARP14, CDK2, GNGT1, RUSC2, TTC16, CATSPERB, GADD45A, GFRA2, GPHB5,
ACP6, UNC93B1, SLC25A3P1, C9orf40, ZDHHC24, EID3, PCDHAC2, BOD1L1, SVIL, SLITRK5, ACBD4, LOC100505622, OR7A5, FGFRL1, BCL9L, PAPSS2, OSBPL6, C11orf40, ARG1, DZIP1, AP3B1, ZNF528, PEG3, SVIP, ZNF99
